Silenced gene: DHX16
Species: Homo sapiens
Database: CM4AI KOLF21J CRISPRi Gene Perturbation Atlas, Harmonizome

Up-regulated genes (50):
- AFAP1 (actin filament associated protein 1)
- AGO4 (argonaute RISC component 4)
- B3GAT2 (beta-1,3-glucuronyltransferase 2)
- BCL7C (BAF chromatin remodeling complex subunit BCL7C)
- CAD (carbamoyl-phosphate synthetase 2, aspartate transcarbamylase, and dihydroorotase)
- CDH7 (cadherin 7)
- CLDN12 (claudin 12)
- CNOT4 (CCR4-NOT transcription complex subunit 4)
- COQ5 (coenzyme Q5, methyltransferase)
- DEPTOR (DEP domain containing MTOR interacting protein)
- DNAJB5 (DnaJ heat shock protein family (Hsp40) member B5)
- EPHA2 (EPH receptor A2)
- FAM131B (family with sequence similarity 131 member B)
- GCDH (glutaryl-CoA dehydrogenase)
- GIT1 (GIT ArfGAP 1)
- GLIPR2 (GLI pathogenesis related 2)
- HPS3 (HPS3 biogenesis of lysosomal organelles complex 2 subunit 1)
- HSF2BP (heat shock transcription factor 2 binding protein)
- IPO4 (importin 4)
- KLF10 (KLF transcription factor 10)
- LDB1 (LIM domain binding 1)
- LEFTY1 (left-right determination factor 1)
- LEFTY2 (left-right determination factor 2)
- LMNA (lamin A/C)
- LRRC28 (leucine rich repeat containing 28)
- MYO3A (myosin IIIA)
- NAT10 (N-acetyltransferase 10)
- NMT2 (N-myristoyltransferase 2)
- NRIP3 (nuclear receptor interacting protein 3)
- NUDCD2 (NudC domain containing 2)
- OMD (osteomodulin)
- PIGL (phosphatidylinositol glycan anchor biosynthesis class L)
- PPIL3 (peptidylprolyl isomerase like 3)
- PRDM10 (PR/SET domain 10)
- PSMF1 (proteasome inhibitor subunit 1)
- PWP2 (PWP2 small subunit processome component)
- PXYLP1 (2-phosphoxylose phosphatase 1)
- RAPGEF4 (Rap guanine nucleotide exchange factor 4)
- RGS5 (regulator of G protein signaling 5)
- SLC12A8 (solute carrier family 12 member 8)
- SLC25A25 (solute carrier family 25 member 25)
- SLC35B4 (solute carrier family 35 member B4)
- SPTY2D1 (SPT2 chromatin protein domain containing 1)
- STOX1 (storkhead box 1)
- SYNGAP1 (synaptic Ras GTPase activating protein 1)
- TMEM117 (transmembrane protein 117)
- TOR1B (torsin family 1 member B)
- TXNIP (thioredoxin interacting protein)
- USP34 (ubiquitin specific peptidase 34)
- ZNF77 (zinc finger protein 77)
